WASL
Homo sapiens, Harmonizome dataset CM4AI KOLF21J CRISPRi Gene Perturbation Atlas

Wiskott-Aldrich syndrome-like. This gene encodes a member of the Wiskott-Aldrich syndrome (WAS) protein family. Wiskott-Aldrich syndrome proteins share similar domain structure, and associate with a variety of signaling molecules to alter the actin cytoskeleton. The encoded protein is highly expressed in neural tissues, and interacts with several proteins involved in cytoskeletal organization, including cell division control protein 42 (CDC42) and the actin-related protein-2/3 (ARP2/3) complex. The encoded protein may be involved in the formation of long actin microspikes, and in neurite extension. [provided by RefSeq, Jul 2013] (NCBI Entrez Gene Database, 8976)

Set type: gene perturbation
Association: gene-gene perturbation associations by differential expression of gene A following perturbation of gene B
Measurement: gene expression by RNA-seq

Increased expression (281):
FABP12, ZAP70, RSPH1, OR5AN1, HNF1A, OIT3, UGT2A1, KL, C15orf62, EMCN, MYO1G, PRDM12, ATOH1, POLQ, DRGX, IDUA, LRRC63, RFX6, PCDHGC5, IL16, DLK2, MMP20, CCDC83, NR2F2, RBP4,
GPR101, XCR1, OR10G3, TTC36, CCNO, TMEM156, CACNA2D4, PRAP1, CD8A, PGPEP1L, ANGPTL6, IL33, IMPG1, PITX2, TMEM52B, MRGPRX2, SPATA22, IRX4, ASB4, MROH2A, IL17B, APOL1, SPNS2, RAET1E, OR52A5,
TMEM176B, FGL1, FAM43B, HES7, SCN10A, KRT20, NOD2, PTP4A1, GNLY, PTGDR2, NPAP1, LIPK, ACOT1, PTPRB, SIX2, LAPTM5, FOLR1, LRRD1, CLDN2, CARD18, ULBP1, CCDC62, IL5, C11orf87, PNPLA1,
NOTUM, GUCY2F, C3orf22, PTGER1, WNT9B, DNMT3L, TMEM72, OR2D3, BARX2, CA6, GJB4, TBX3, FAM156B, LILRB3, OR2L2, SSTR4, DIRAS3, EXOC3L1, CCR9, TNS4, BAHCC1, GARIN1A, COXFA4L2, FGR, TPPP2,
CFAP276, LY6L, NTN5, XIRP1, SERTM2, CTXND1, SLCO2B1, DUSP29, SHISA8, AGXT2, COX7B2, IL19, ANKRD20A1, JAML, CFAP47, LENEP, RTL5, UTS2R, DLX2, PENK, HIGD2B, WNT2, PLA2G5, SFTA2, SMPD1,
SLC17A1, ZPBP, MB, EIF4E1B, OR9H1, GSDMA, C10orf105, FAM90A11, HAND2, CTRB1, GNG5B, H4C15, LOC124904411, MSMP, H2BK1, SERPINB3, PLA2G2C, FAM237A, OCM, TTC9B, OR6N1, ADGRG3, VGLL2, DBX2, SUPT20HL1,
NUTM2A, ANGPTL8, VSIR, NOG, CCL25, GAL3ST2, SLC10A6, NPIPB15, FRS3, GBP4, GPR35, KCNC2, ERP27, CXCR6, CPSF4L, AMER3, POTEI, CREG2, TRIM55, COX6A2, FIBIN, CHRM1, ENTPD8, SLC6A12, SULT2A1,
PLPPR4, PLGLB2, KLF2, SRGN, PSORS1C1, AJM1, HOXD3, MFSD6L, HEATR9, GDPD4, PCDHA13, ITPRID2, PSMA1, ADRM1, FRY, DNAH11, CCDC24, TIAM1, CACYBP, DIPK2A, RAB39A, RPUSD1, WDR47, KAT6A, KDELR1,
MAP3K12, CPEB3, TMUB2, METTL25B, AGAP9, GCSH, PRAM1, MID2, RNF112, RFPL2, RGS8, ZBTB42, SP100, EPCAM, FIGNL1, CENPB, HS1BP3, SMIM15, NDUFA1, MZT2B, SLC22A3, INPP5E, ADCY3, TMOD2, EXOSC6,
GLIPR1L2, MAOB, LAP3, PUM3, MTCL3, ATP5MGL, ATP6V1B2, FXYD7, CWC27, PNMA1, TIMM13, ACYP1, ATXN7, FER1L6, PHC3, UPK1B, ADAM12, GNAT2, NDUFB5, MAP3K4-AS1, SLC2A9, ORM2, IFI35, CFAP54, APBA3,
VASP, SEPHS1, SLC39A7, AGFG2, TNFSF11, ZNF785, ODR4, NACA, USP11, SUPT4H1, SLC16A6, TSPAN5, SUB1, TSFM, IER2, CARD10, LETMD1, ECE2, PNMA8C, ZNF569, HAUS1, GSTM4, GMPS, KDM4D, GYS1,
AMY2B, ACTC1, NEFM, FAM234B, DPY30, C6orf132

Decreased expression (117):
HRG A3GALT2 B3GNT3 UBQLNL PAWR GABRD MAP3K19 CCDC121 SLC47A2 PTGS1 PPP1R42 LGALS4 IZUMO1 GPR78 NAT16 ALDH8A1 FAM167B SHOX C3orf49 ZNF436 MISP CLEC6A SOSTDC1 SLC16A11 PFN4
TSPAN16 TRIM73 H4C11 LOC124902436 THRSP PLAC8 TAFA3 RIMBP2 MUSTN1 RHCE DUSP10 TAL2 NLGN1 TDRD12 GNRH1 ZNF37A CSDC2 VENTX CPNE5 H2AC12 CTNNA3 NCOA3 PDP2 PLEKHA2 PGM2L1
MST1R ZNF319 SENP2 WASL LAMA1 MCM10 CES2 ACTN3 HECW2 ST3GAL3 ZNF654 ZNF121 AP1S3 C5orf63 MICAL3 LZTS1 CNMD LRRC9 PHF19 CA3 FLT3LG HTR1E INSYN1 PCDHAC1 SHPRH
CEL MYL5 ATP6V1H VANGL1 MLYCD RRN3 FBXL17 CFAP144 HYLS1 OAT PCDH1 ZEB1 SPOCD1 NLRP10 IFI27 LRRC56 PCSK1 NOXRED1 CHRNA9 C4orf51 UBL4A MED10 IFI27L1 GCK WDR7
CAPRIN2 ZBTB8B ATRN TUB PRRC1 MPPED2 NSG1 MYDGF AFG1L ZFPM2 ATP8B3 DUSP28 DDR1 CLCN1 NRIP2 RUNX1 TRIM66
